# Investigtion Focal Adhesion Fak GSE147670 2

Organism: Mus musculus
Source: Enrichr library RNAseq Automatic GEO Signatures Mouse
Set type: genes differentially expressed between conditions of a GEO RNA-seq study

Up-regulated or higher (250):
Letmd1, Esyt1, Ddah1, Tom1l1, Zfp503, Mpzl1, Slc14a1, Sirt1, Fam149a, Trbc2, Trim66, Dnajc27, Ttyh3, Elk3, Sox4, Cacnb3, Nlrp2, Gas1, Itgb3, Igsf3, Lhx6, Gfra1, 2510009E07Rik, Npr3, Nhsl1,
Actg1, Wnt10b, Ak5, Nrn1, Rassf3, Nt5dc2, Fst, Padi2, Osbpl6, Fam117a, Parp8, Npc2, Golm1, Ctsz, Rgcc, Pcdhb17, Adra1b, Col18a1, Ccn3, Btc, Sorcs2, Egfr, Adgrg6, Shc2, Fgfr2,
Fat4, Hunk, Hoxb8, Sdc3, Ripk3, Tuba1a, Ogfrl1, Ucp2, Tbc1d2b, Stmn1, Sipa1l2, Map3k5, Gata6, Prdm16, Btg3, Wnt7b, Pgf, Pdgfra, Ptchd1, Pkp2, Cfap20dc, Snta1, Cdc42bpg, Pkp1, Kcnh5,
Id4, Zcchc24, Nt5e, Col12a1, Aqp1, Cdyl, Man1a, Uba1y, Csrp2, Ptgr1, Kalrn, Fars2, Adam8, Igsf9, Kcnk5, Arnt2, Ccdc88b, Csrp1, Fzd4, Aebp1, Vangl2, Plch1, Ror2, Panx1, Cx3cl1,
Gda, Ism1, Pmepa1, Tgif1, Hebp2, Lama4, Gm7334, Enc1, Pcdh20, Adgrl3, Ddah2, Cblb, Stmn2, Fhod3, Robo2, Rhoj, Sfrp1, Atxn1, Dbn1, Asgr1, Arhgef37, Fmnl3, Xylt1, Notch1, Sash1,
Glipr2, Smad3, Glp1r, Abca3, Loxl3, Egln3, Igfbp3, Ube2ql1, Tbx18, Syngr1, Nbl1, Fbn2, Ptgfrn, Aldh3a1, Slc16a13, Enpp1, Adamts10, Ceacam1, Cxcr4, Cd248, Acta2, Unc5b, Adss1, Tagln2, Pawr,
Cracdl, Adamts7, Npnt, C1qtnf1, Cyba, B4galnt4, Spsb1, Lrrc8c, Epop, Tgif2, Lxn, Rab5b, Dock4, Pbxip1, Adam12, Tgfbi, Fhl1, Tmem119, Pcdhgb2, Synpo2, Clic1, Cotl1, Htra1, Rap1gap2, St6gal1,
2900026A02Rik, Fzd8, Ntng1, Tspan2, Cplx2, Cacna1c, Hck, Arl4c, Palld, Crabp1, Pde3b, Pcdh7, Rin2, Angptl2, Msrb3, Pcsk9, Anks1b, Vgll3, Ptpdc1, Mtmr11, Trim44, Zswim6, Pcdh9, Arl6ip1, Zfand5,
Podxl, Hba-a1, Arhgef5, Sema7a, Epas1, B3glct, Emx2, Gap43, Btbd2, Dennd2a, Fzd1, Echdc2, Aff2, Smoc2, Cdh13, Wdr1, Krt20, Maf, Msx3, Naalad2, Fstl1, Tnfrsf11b, Ccnd2, Bhlhe22, Hsd17b11,
Pdgfrb, Errfi1, Sstr2, Tspan6, Cnnm4, Hivep2, Lrp5, Itga6, Mgp, Tshz3, Macroh2a2, Rtkn2, Kcnf1, Rgl1, Hipk2, Marcks, Lrrc17, Sox2, Mycl, Atp1b1, Lsp1, 2610524H06Rik, Man2a1, Samd5, Gm6166

Down-regulated or lower (250):
Nadk2, LHFP, Arhgap29, Tmem184a, Pacrg, Casp12, Sardh, Styk1, Gm7592, Msln, Itpr2, Efemp1, P4ha2, Cd84, Cp, Ctnnal1, Aqp5, Ifit2, Ott, Nxpe4, Ogdhl, Pcdh18, Cd209c, Cped1, Atg9b,
Gm15085, Grina, Stambpl1, Clcn5, Ca5b, Olfm1, Rhox2h, Pgam1, Vmn1r139, Siglecg, Bdkrb2, Or2y7, Nrp1, Ankrd1, Dhrs9, Itgb7, Lrp11, GM9864, Hmox1, Nomo1, Havcr2, Dppa2, Nkx2-5, Pfkp, Fam53b,
Il18rap, Cyp2c55, Tmem176a, C1s1, Pkia, Gm15280, Thrb, Prrg4, Tnfrsf23, Gm15433, Aire, Cyp1a1, Zmat3, Nudt19, Krt80, Apol9a, Inka2, Gm10600, Calcb, Pcolce2, Heatr3, Spire2, Noct, Trem2, Apol9b,
Fam171b, Pakap, Sp100, Ptk2, Ca9, Gm7609, Trim54, Sp110, Plk2, Serpinb9b, Dusp9, Mrgprf, Speg, Apol7a, Cdh26, Gpnmb, Aldh1l2, Cd80, Plscr2, Ak4, Tbx4, Atp6v1b2, Gpat3, Armcx1, Dmxl2,
Sord, Ccl7, Ccng1, Tmlhe, Baz1a, Sh3bp5, Gatm, Apcdd1, Elavl2, Thsd4, Il33, Fyb2, Snai2, Lbh, Lrrc8d, Nlrp4e, Aim2, Nlrc5, Slc19a2, Gm2011, Itprid2, Phex, Sfmbt2, C3, Scara5,
Sp140, Sars1, Tinagl1, Pid1, Magea13, Fat1, Dynap, Kcnab2, Ogn, Eif2d, Cd300lb, Atg2b, Niban1, Casp1, Sncg, Rnf128, Fras1, Plppr2, Ctxnd1, Lgmn, Ptgs1, Cpox, Ssh2, Ppm1e, Nopchap1,
Bdnf, Ldha, Spns3, Cyb5r4, Hk2, Steap1, C1ra, Aspa, Renbp, AC125149.3, Tas1r2, Steap2, Sp140l2, Rhox5, Smoc1, Tmem45a, Abca1, Cfap77, Otub2, Ndrg1, Nmnat2, Bcat1, Hapln4, Gm2635, Plcl2,
Ccl2, Ca12, Gm2163, Usp17le, Csprs, Atp11a, GM10040, Tenm4, Dusp3, Pcdh10, Zfhx4, Ifitm3, Higd1a, Magea10, Ccl5, Tnfrsf22, Ephx1, Nol4l, Ccl9, Ppp3ca, Sp140l1, Arhgap6, Txnip, Gbp9, Sos2,
Adamts9, Gm13230, Igf2bp1, Zhx1, Abcc4, Setx, Pde1a, Loxl4, Sod3, Itga10, Hspbap1, Gm773, Pros1, Gm37108, Serpina1a, Apln, Arrb1, Esyt3, Tfpi, Chst1, Pdgfc, Ly9, Pgm2, Cadm1, Nudt4,
Shank2, Naip2, Gvin1, Isg15, Plod2, Sema6b, Nrg1, Gpr149, Tnnt2, Rab7b, Shroom2, Tcte2, Cxcl10, Cldn6, Gask1b, Fgfbp1, Slc2a9, Mpp1, Irs1, Frrs1, Calcrl, Neo1, Heg1, Ifit1, Vcam1

Study: GSE147670
